Set: LJP008 HA1E 24H-C646-10
Species: Homo sapiens
Database: Enrichr library LINCS L1000 Chem Pert
Set type: genes differentially expressed after treatment with a drug or compound
Resource: https://clue.io/

Up-regulated or higher (75):
A2M, ACP5, ADO, ALAS1, ANPEP, ATF3, ATF5, ATP1B3, AZGP1, BAD, BCL6, CDKN1A, COL3A1, COX8A, CPT1A, CTSK, CTSL, DCN, DDB2, DHRS7, DNAJC7, DUSP4, DUSP6, ECM1, EFS,
EMP1, ERBB2, ETV1, FDXR, FGG, GDF15, GEM, GPM6B, GPX1, GULP1, HLA-DPA1, HLA-DQA1, HSD17B12, HSPA1A, IER5, IL13RA2, IL6R, ISCU, ITPRID2, KDSR, LIMCH1, MAGEA3, MAGEA6, MAP1B, MME,
MREG, NEFH, PLAT, PMAIP1, POU4F1, PRNP, PTGDS, RGS1, SLC30A1, SPRY2, SRGN, SYNE3, TCF7L2, TCIM, TIMP1, TIPARP, TOB1, TP53, TP63, TRH, TRIM22, TRIP6, TXNRD1, WDR7, ZIC1

Down-regulated or lower (96):
ACKR3 AK4 ALDH18A1 ALOX15B ATP11B AUTS2 BACE2 BLNK BNIP3 BNIP3L C6orf62 CADM1 CALM1 CAV2 CCL2 CD24 CDH6 CFLAR CNN3 COL4A2 COL5A1 COLEC12 CREB3L2 CRELD2 CTSH
CXCL1 CYB5A DEPTOR DHCR24 DHCR7 DMTF1 EAF2 EIF4B ENPP2 EVL FABP5 FASN FDFT1 FN1 FRY GATA6 GPX3 HILPDA HMGCS1 HOMER2 IDH2 IGFBP5 IGL IL32 INSIG1
JCHAIN JPT2 KCNJ15 KCNJ16 KDELR3 KIF20A LAMB1 LAMC1 LOXL2 LSS MEIS1 NFE2L3 NPEPL1 NXN OXCT1 PECAM1 PFKL PLEC PMM2 PRDX2 PRDX4 PTK2 PTPRO RBPMS REG3A
RHOB SCD SEL1L3 SERPINA1 SH3YL1 SPAG4 SPOCK1 SQLE STXBP6 TM9SF3 TNS3 TRAC TSPAN13 TXNIP UAP1 UPK1B VPS28 VTCN1 WFDC2 WWC1 XBP1
